Gene set: CPC016 HEPG2 6H-hinokitiol-10.0
Species: Homo sapiens
Database: Enrichr library LINCS L1000 Chem Pert
Set type: genes differentially expressed after treatment with a drug or compound
Resource: https://clue.io/

Up-regulated or higher (52):
GNG5, PNMA2, SLC5A6, ABCA4, HEMK1, APOC4, FAIM, C19orf53, CGREF1, PLCE1, APOBEC3A, EAF2, TLCD3A, CENPS, APBB2, DENR, FLJ42627, FZD7, ADH5, ADGRE5, BATF, RADX, GTF2H3, BNC2, ASGR2,
BRAP, BBIP1, FOSL1, APC, MVB12B, C1orf56, ASIC2, ACO2, APC2, ITGA6, CRLF3, CYP1A2, CD84, PLEKHH3, CNOT6, HEATR1, BRCA2, CRIPT, COLGALT2, GRN, ATP6V1E1, BIRC2, CDHR1, ASB4, PLS1,
CDC40, PTK2B

Down-regulated or lower (25):
ACSL5, LAMC3, WNT7A, AFF1, IGFBP2, PKLR, IL13RA1, TCF7, SOX11, IGFBP1, WSB2, RHOV, CEP290, ALG12, GPRASP3, DTNA, ARID4B, CYP2R1, ABI2, LAMA2, CDC42SE1, PODNL1, KCNK5, CDC25C, TLK1
